TPRKB
Homo sapiens, Harmonizome dataset LINCS L1000 CMAP CRISPR Knockout Consensus Signatures

TP53RK binding protein.  (NCBI Entrez Gene Database, 51002)

Link: https://ncbi.nlm.nih.gov/gene/51002
Set type: gene perturbation
Association: gene-gene associations by differential expression of gene A following perturbation of gene B
Measurement: gene expression by L1000 assay

Increased expression (250):
BAMBI, CXADR, HSPA1A, TUBB2A, IFI27, S100P, HSPB8, TFPI2, CXCL8, CXCL2, CST1, PERP, HMGCS2, H2BC12, DHRS2, SERPINB2, SERPINE2, PLEKHM1, ZIC1, KIF5C, LTF, H2BC5, CXCL1, RBM34, TSPAN8,
ISG15, LEF1, STK10, HACD3, NVL, AQP3, MX1, TM9SF3, IL32, PDZK1IP1, KRT13, NAMPT, C3, H2AC6, MARCKS, DCHS1, EEF1A2, MBL2, NPIPB3, RUNX3, L1CAM, SERPINA3, CDA, CRYAB, GPRC5A,
AKAP12, RRP12, SORBS1, UQCRH, TCL1A, ID3, TNFAIP3, USP7, SPINK1, SORBS2, PGAM1, BEX3, OCRL, SLPI, IFIT3, CLDN1, PAWR, THBS4, CST4, AIM2, TGFBR2, MVP, ABHD2, PALLD, HSPH1,
GAL, SHTN1, FKBP11, SPP1, IRS2, TLK2, BID, DUSP1, BASP1, PLK2, ETNPPL, YTHDF1, CDKN1A, SLC1A1, ZNF91, TUBB2B, GOLGA8A, NRCAM, ADAMTS1, TM4SF1, KLHL21, MALT1, LYST, HP, KLF6,
CX3CR1, PIP4K2A, MPPED2, ADAM10, ID1, PKD1P1, EIF6, PIK3CD, SERINC5, ADAM8, PSMB8, F3, COPA, ABCG2, ABCC3, KLRK1, CYP24A1, BAG3, TACSTD2, C2CD2, TYMP, ANXA3, BIRC2, LY6D, PARP8,
MEN1, RPL10, STAT1, PODXL, CLPX, AMDHD2, ID2, PHLDA1, NSUN5, CCL5, GAD1, HSPA5, SOD2, GPM6A, LINC00623, IVL, KLK10, ZFAND5, P4HA2, COL9A2, HOXB7, ABCB1, ABCC2, NSUN5P1, SLC75A1,
OSMR, SALL1, NPAS2, CALML5, SPRR3, VNN1, KLF5, DSTN, HMOX1, SORD, WAPL, ZBTB38, SULT1C2, NEAT1, NOLC1, CCL4, ITPRID2, CTBP2, CGA, AKR1C2, CXCL5, HPD, PMP2, CYP7A1, PTPRZ1,
MYC, IFIT1, H1-2, PAX6, CRYBG1, PLA2G2A, PLP1, SLC38A2, SRSF5, TAC1, MMP10, ABLIM1, MCM2, WNT5A, ZNF394, BPHL, TRIB3, DUOX2, APOA2, HERC6, KLF4, EGR1, IRS1, SLC4A4, LUC7L3,
RNF167, CAPN3, CYP3A5, SERPINA5, MOCOS, GHITM, ABCA8, MORF4L2, TRIO, ENO2, C1S, PLAAT3, SNRNP70, ATP6V0E2, PPIF, CHD1, MRPS16, NPIPA1, DYNC1LI2, PPRC1, GPNMB, EIF3B, OGA, SOX9, HOXB6,
NFKBIA, RNF44, GALNT7, TRAF3IP2, POLR3G, MLPH, TSC22D2, HLA-C, ANK2, SLC25A46, LGALS3BP, PWP1, CYP2C8, TMED3, IGF1R, LYPD1, MEX3C, ITPR3, CST2, TRIM16, MAD1L1, BUD23, F9, MPDZ, CDK5RAP3

Decreased expression (250):
GAPDH, POSTN, RNASE1, LGALS1, SERPINF1, ANPEP, MT1E, ENPP2, PRPF4, MT1F, TIMM9, PDGFC, IMPA2, EXT1, TNNT1, MICAL2, AKR7A2, CDC42EP3, ZNF395, SIRT3, AQP1, DNMT3A, AREG, S100A9, TYMS,
SDC2, PROM1, DPM3, ISYNA1, CHKB, GNG10, FEZ1, MCM6, RAB40B, SLC3A1, MT1G, CEP15, ACP5, ACAT1, MXRA7, RFC5, PRKD3, PCK2, MT1H, LXN, MT2A, CD200, ANXA4, MN1, IGFBP2,
DDHD2, MT1HL1, GPX7, FKBP1B, DPYD, AHCY, CD93, TPM2, PNMA8A, ATRAID, PRDX4, OBSL1, CTNND1, FOLR1, ADI1, IGFBP5, CHN1, SFTPB, VCAN, APLP2, MS4A4A, AOC1, HOXC6, EFNB3, SH3YL1,
IFITM1, MDFIC, FZD6, GLB1L2, MAMLD1, PLK1, GSTM3, NAB1, BGN, SULF1, ASS1, LMO3, MMP1, XPO7, LOX, GIMAP6, BIRC5, HGSNAT, SKP2, PSIP1, ASPN, S100A8, HILPDA, C11orf71, ACTL6A,
INHBA, SINHCAF, CRIP2, RAPGEF5, RBBP8, OAT, FBXW7, FAM13A, KCNJ2, ST18, TZMP1, CDC20, NBL1, FAR2, PTGIS, TMSB15A, HPCAL1, ERLIN2, POLE3, GPA33, MYO1D, PPP2R3C, PDGFD, NEK2, ZW10,
GLOD4, DDAH1, AKT3, HMGCR, SEH1L, ALDH1A2, CCNB2, MAD2L1, TNS1, CDKN2C, PCK1, SELL, TRPS1, PFKL, PLP2, PDGFRL, STK38L, EPB41L4B, CYRIA, PLAGL1, PRDX2, CD38, CCL18, CYBRD1, ZBTB10,
IARS2, SUCLG2, TYROBP, UNC119B, TSPAN7, SQLE, TUBB6, FZD1, SLC2A4RG, MYCL, LANCL1, CKS1B, IDH2, CYP1B1, SCGB1A1, WASF1, MSH2, JUP, LDOC1, WT1, GAS1, SRGN, DCUN1D4, DPY19L4, SLC29A2,
TNC, ADGRF5, HADHA, FADS1, SPARC, RAD51AP1, CYP27B1, KYAT3, RAPSN, RPS4Y1, LMNB1, MRPL12, CHMP3, VAMP8, PGF, OLFML2B, SFTPA2, TBC1D31, ACO1, SERPINA1, BCAT2, GINS1, HOPX, RNASE6, LTBP1,
TNFAIP6, PSRC1, HOXD1, SNRPG, STAU2, KLF11, B3GNT1, SUMO3, DHRS9, PIK3CA, ZBED2, MYBL1, NTAQ1, POLR2D, ITGB3BP, TSPYL5, RNF144A, TCF7L1, PRSS8, ELF2, ERBB2, TMT1A, CXCL13, NPR3, COL5A2,
SLC39A4, RAD23B, FUT1, LOXL2, EGLN3, RPA2, TESK1, TGFB1I1, GUCY1B1, CPQ, OGFOD3, HAT1, PHACTR2, FCGR2B, CDKN3, STON1, SLC37A4, SEC23A, SMC2, AGBL5, HMGB3, KCNS3, CD99, COMMD8, CXCL12
